Organism: Homo sapiens
Source: Harmonizome dataset Tahoe Therapeutics Tahoe 100M Perturbation Atlas
Set type: drug perturbation
Association: gene-drug perturbation associations by differential expression of gene following drug perturbation
Measurement: gene expression by RNA-seq

Increased expression (100):
- MCL1 (MCL1 apoptosis regulator, BCL2 family member)
- TFPI2 (tissue factor pathway inhibitor 2)
- ARRDC3 (arrestin domain containing 3)
- KMT2E (lysine methyltransferase 2E (inactive))
- ERO1A (endoplasmic reticulum oxidoreductase 1 alpha)
- KDM6A (lysine demethylase 6A)
- OGA (O-GlcNAcase)
- SOD2 (superoxide dismutase 2)
- UBA6 (ubiquitin like modifier activating enzyme 6)
- NGLY1 (N-glycanase 1)
- SPAG9 (sperm associated antigen 9)
- SCD (stearoyl-CoA desaturase)
- HERC4 (HECT and RLD domain containing E3 ubiquitin protein ligase 4)
- DCBLD2 (discoidin, CUB and LCCL domain containing 2)
- IGFBP3 (insulin like growth factor binding protein 3)
- TBC1D8 (TBC1 domain family member 8)
- ESYT2 (extended synaptotagmin 2)
- PDGFA (platelet derived growth factor subunit A)
- ATP13A3 (ATPase 13A3)
- P4HA1 (prolyl 4-hydroxylase subunit alpha 1)
- STC1 (stanniocalcin 1)
- SDK1 (sidekick cell adhesion molecule 1)
- PICALM (phosphatidylinositol binding clathrin assembly protein)
- ERRFI1 (ERBB receptor feedback inhibitor 1)
- SMOC1 (SPARC related modular calcium binding 1)
- FMNL2 (formin like 2)
- COPA (coat protein complex I subunit alpha)
- HELZ (helicase with zinc finger)
- FNIP1 (folliculin interacting protein 1)
- NBAS (NBAS subunit of NRZ tethering complex)
- GOLGA4 (golgin A4)
- ANKRD36 (ankyrin repeat domain 36)
- RBPJ (recombination signal binding protein for immunoglobulin kappa J region)
- RABGEF1 (RAB guanine nucleotide exchange factor 1)
- MGAT5 (alpha-1,6-mannosylglycoprotein 6-beta-N-acetylglucosaminyltransferase)
- MTR (5-methyltetrahydrofolate-homocysteine methyltransferase)
- HIF1A (hypoxia inducible factor 1 subunit alpha)
- TENT2 (terminal nucleotidyltransferase 2)
- PTPN12 (protein tyrosine phosphatase non-receptor type 12)
- WAC (WW domain containing adaptor with coiled-coil)
- HIVEP2 (HIVEP zinc finger 2)
- NUP58 (nucleoporin 58)
- PHLDA1 (pleckstrin homology like domain family A member 1)
- MACF1 (microtubule actin crosslinking factor 1)
- ITCH (itchy E3 ubiquitin protein ligase)
- SEC23A (SEC23 homolog A, COPII component)
- CD109 (CD109 molecule)
- CRIM1 (cysteine rich transmembrane BMP regulator 1)
- AKAP12 (A-kinase anchoring protein 12)
- KLF7 (KLF transcription factor 7)
- RASSF8 (Ras association domain family member 8)
- EEF1A1 (eukaryotic translation elongation factor 1 alpha 1)
- AUTS2 (activator of transcription and developmental regulator AUTS2)
- FAM13A (family with sequence similarity 13 member A)
- GSK3B (glycogen synthase kinase 3 beta)
- STC2 (stanniocalcin 2)
- FLNB (filamin B)
- ITPRID2 (ITPR interacting domain containing 2)
- SRP54 (signal recognition particle 54)
- ADAM9 (ADAM metallopeptidase domain 9)
- GNPDA1 (glucosamine-6-phosphate deaminase 1)
- PPFIBP1 (PPFIB scaffold protein 1)
- SUCO (SUN domain containing ossification factor)
- DSCAM (DS cell adhesion molecule)
- STARD4 (StAR related lipid transfer domain containing 4)
- CTBP2 (C-terminal binding protein 2)
- PIAS2 (protein inhibitor of activated STAT 2)
- RAB18 (RAB18, member RAS oncogene family)
- EIF4B (eukaryotic translation initiation factor 4B)
- KMT2C (lysine methyltransferase 2C)
- DNER (delta/notch like EGF repeat containing)
- ARHGEF10 (Rho guanine nucleotide exchange factor 10)
- CEP70 (centrosomal protein 70)
- SETD5 (SET domain containing 5)
- N4BP2L2 (NEDD4 binding protein 2 like 2)
- CHD1L (chromodomain helicase DNA binding protein 1 like)
- SFPQ (splicing factor proline and glutamine rich)
- RIC1 (RIC1 partner of RAB6A GEF complex)
- NFAT5 (nuclear factor of activated T cells 5)
- TAF15 (TATA-box binding protein associated factor 15)
- CDK19 (cyclin dependent kinase 19)
- RAB6A (RAB6A, member RAS oncogene family)
- RAB1A (RAB1A, member RAS oncogene family)
- ANO6 (anoctamin 6)
- AKAP13 (A-kinase anchoring protein 13)
- GFPT1 (glutamine--fructose-6-phosphate transaminase 1)
- VMP1 (vacuole membrane protein 1)
- PPFIA4 (PPFI scaffold protein A4)
- PRKRIP1 (PRKR interacting protein 1)
- ELL2 (elongation factor for RNA polymerase II 2)
- GRB10 (growth factor receptor bound protein 10)
- INSIG2 (insulin induced gene 2)
- NAA35 (N-alpha-acetyltransferase 35, NatC auxiliary subunit)
- PDE8A (phosphodiesterase 8A)
- TMEM41B (transmembrane protein 41B)
- GANAB (glucosidase II alpha subunit)
- MAP4K5 (mitogen-activated protein kinase kinase kinase kinase 5)
- VAPA (VAMP associated protein A)
- RASA2 (RAS p21 protein activator 2)
- CNOT2 (CCR4-NOT transcription complex subunit 2)

Decreased expression (100):
- PDE4D (phosphodiesterase 4D)
- GAPDH (glyceraldehyde-3-phosphate dehydrogenase)
- CD55 (CD55 molecule (Cromer blood group))
- CDH11 (cadherin 11)
- PSD3 (pleckstrin and Sec7 domain containing 3)
- TMSB10 (thymosin beta 10)
- PDE10A (phosphodiesterase 10A)
- FN1 (fibronectin 1)
- EFNA5 (ephrin A5)
- TXNRD1 (thioredoxin reductase 1)
- COL5A2 (collagen type V alpha 2 chain)
- NALF1 (NALCN channel auxiliary factor 1)
- ASPH (aspartate beta-hydroxylase)
- SPOCK1 (SPARC (osteonectin), cwcv and kazal like domains proteoglycan 1)
- CYP1B1 (cytochrome P450 family 1 subfamily B member 1)
- HSP90AA1 (heat shock protein 90 alpha family class A member 1)
- RPLP1 (ribosomal protein lateral stalk subunit P1)
- SMYD3 (SET and MYND domain containing 3)
- HSP90B1 (heat shock protein 90 beta family member 1)
- HSPD1 (heat shock protein family D (Hsp60) member 1)
- FTL (ferritin light chain)
- COL8A1 (collagen type VIII alpha 1 chain)
- SLC7A11 (solute carrier family 7 member 11)
- HSPA5 (heat shock protein family A (Hsp70) member 5)
- RPS6 (ribosomal protein S6)
- RPS24 (ribosomal protein S24)
- PLCB1 (phospholipase C beta 1)
- CDH13 (cadherin 13)
- COL4A5 (collagen type IV alpha 5 chain)
- PRKN (parkin RBR E3 ubiquitin protein ligase)
- PM20D1 (peptidase M20 domain containing 1)
- SLC39A8 (solute carrier family 39 member 8)
- NAMPT (nicotinamide phosphoribosyltransferase)
- NRCAM (neuronal cell adhesion molecule)
- P3H2 (prolyl 3-hydroxylase 2)
- TRIO (trio Rho guanine nucleotide exchange factor)
- MYOF (myoferlin)
- GRAMD1B (GRAM domain containing 1B)
- MAML3 (mastermind like transcriptional coactivator 3)
- PLEKHA5 (pleckstrin homology domain containing A5)
- DPP10 (dipeptidyl peptidase like 10)
- RPL31 (ribosomal protein L31)
- RPL23 (ribosomal protein L23)
- ACTG1 (actin gamma 1)
- RPL37A (ribosomal protein L37a)
- RPS8 (ribosomal protein S8)
- LDHA (lactate dehydrogenase A)
- PTMA (prothymosin alpha)
- ZC3HAV1 (zinc finger CCCH-type containing, antiviral 1)
- RPL35A (ribosomal protein L35a)
- NUCKS1 (nuclear casein kinase and cyclin dependent kinase substrate 1)
- BASP1 (brain abundant membrane attached signal protein 1)
- GNAS (GNAS complex locus)
- PDE3A (phosphodiesterase 3A)
- RPS19 (ribosomal protein S19)
- NCOA7 (nuclear receptor coactivator 7)
- VIM (vimentin)
- RPL19 (ribosomal protein L19)
- ANTXR1 (ANTXR cell adhesion molecule 1)
- RPS23 (ribosomal protein S23)
- RPL26 (ribosomal protein L26)
- EIF1 (eukaryotic translation initiation factor 1)
- SLC7A2 (solute carrier family 7 member 2)
- RPL7A (ribosomal protein L7a)
- PALLD (palladin, cytoskeletal associated protein)
- GDA (guanine deaminase)
- AKR1C1 (aldo-keto reductase family 1 member C1)
- RPS4X (ribosomal protein S4 X-linked)
- PKM (pyruvate kinase M1/2)
- PBX1 (PBX homeobox 1)
- TPT1 (tumor protein, translationally-controlled 1)
- PTPRM (protein tyrosine phosphatase receptor type M)
- TNPO1 (transportin 1)
- LOC112694756 (uncharaterized LOC112694756)
- EIF4A1 (eukaryotic translation initiation factor 4A1)
- HSP90AB1 (heat shock protein 90 alpha family class B member 1)
- SRGN (serglycin)
- SLC2A13 (solute carrier family 2 member 13)
- RPS21 (ribosomal protein S21)
- PRDX1 (peroxiredoxin 1)
- RACK1 (receptor for activated C kinase 1)
- RPS3 (ribosomal protein S3)
- RPLP2 (ribosomal protein lateral stalk subunit P2)
- ENO1 (enolase 1)
- CADM2 (cell adhesion molecule 2)
- RPL38 (ribosomal protein L38)
- IMMP2L (inner mitochondrial membrane peptidase subunit 2)
- RPL12 (ribosomal protein L12)
- LSAMP (limbic system associated membrane protein)
- SEMA3A (semaphorin 3A)
- RPL37 (ribosomal protein L37)
- S100A10 (S100 calcium binding protein A10)
- B2M (beta-2-microglobulin)
- RPL34 (ribosomal protein L34)
- PTGR1 (prostaglandin reductase 1)
- ABL2 (ABL proto-oncogene 2, non-receptor tyrosine kinase)
- RPS12 (ribosomal protein S12)
- RPLP0 (ribosomal protein lateral stalk subunit P0)
- HLA-B (major histocompatibility complex, class I, B)
- DST (dystonin)

Set: Aprepitant_NCI-H460
Aprepitant perturbation in NCI-H460 cell line (Tahoe Therapeutics)
